Organism: Homo sapiens
Source: Enrichr library LINCS L1000 Chem Pert
Set type: genes differentially expressed after treatment with a drug or compound
Resource: https://clue.io/

Up-regulated or higher (26):
- ABR (ABR activator of RhoGEF and GTPase)
- ECPAS (Ecm29 proteasome adaptor and scaffold)
- ALDH7A1 (aldehyde dehydrogenase 7 family member A1)
- C11orf71 (chromosome 11 open reading frame 71)
- ATP5F1D (ATP synthase F1 subunit delta)
- GRK6 (G protein-coupled receptor kinase 6)
- MELK (maternal embryonic leucine zipper kinase)
- DBH (dopamine beta-hydroxylase)
- ZNF132 (zinc finger protein 132)
- IL22RA1 (interleukin 22 receptor subunit alpha 1)
- CCDC59 (coiled-coil domain containing 59)
- DPT (dermatopontin)
- NRXN2 (neurexin 2)
- HBB (hemoglobin subunit beta)
- COL4A3 (collagen type IV alpha 3 chain)
- JUN (Jun proto-oncogene, AP-1 transcription factor subunit)
- NFIB (nuclear factor I B)
- IER3IP1 (immediate early response 3 interacting protein 1)
- HADHA (hydroxyacyl-CoA dehydrogenase trifunctional multienzyme complex subunit alpha)
- ASRGL1 (asparaginase and isoaspartyl peptidase 1)
- CPNE6 (copine 6)
- RASA1 (RAS p21 protein activator 1)
- HNRNPA3 (heterogeneous nuclear ribonucleoprotein A3)
- MYC (MYC proto-oncogene, bHLH transcription factor)
- ETV2 (ETS variant transcription factor 2)
- TM9SF1 (transmembrane 9 superfamily member 1)

Down-regulated or lower (30):
- ANKRD10 (ankyrin repeat domain 10)
- ATP2A3 (ATPase sarcoplasmic/endoplasmic reticulum Ca2+ transporting 3)
- ATXN7L1 (ataxin 7 like 1)
- BABAM2 (BRISC and BRCA1 A complex member 2)
- BAD (BCL2 associated agonist of cell death)
- BBX (BBX high mobility group box domain containing)
- BMP7 (bone morphogenetic protein 7)
- CACTIN (cactin, spliceosome C complex subunit)
- CASKIN2 (CASK interacting protein 2)
- CCNC (cyclin C)
- CHML (CHM like Rab escort protein)
- CROCC (ciliary rootlet coiled-coil, rootletin)
- CYLD (CYLD lysine 63 deubiquitinase)
- DFFA (DNA fragmentation factor subunit alpha)
- DNAJC4 (DnaJ heat shock protein family (Hsp40) member C4)
- ECHDC1 (ethylmalonyl-CoA decarboxylase 1)
- EED (embryonic ectoderm development)
- GOLGA2 (golgin A2)
- GPAA1 (glycosylphosphatidylinositol anchor attachment 1)
- GPC4 (glypican 4)
- HMG20A (high mobility group 20A)
- HSD17B14 (hydroxysteroid 17-beta dehydrogenase 14)
- NALF2 (NALCN channel auxiliary factor 2)
- RNH1 (ribonuclease/angiogenin inhibitor 1)
- SGF29 (SAGA complex associated factor 29)
- SMNDC1 (survival motor neuron domain containing 1)
- STAT5B (signal transducer and activator of transcription 5B)
- VIPAS39 (VPS33B interacting protein, apical-basolateral polarity regulator, spe-39 homolog)
- YJU2 (YJU2 splicing factor homolog)
- ZNF451 (zinc finger protein 451)

Gene list: CPC003 VCAP 6H-doxorubicin hydrochloride-10.0
